Organism: Homo sapiens
Source: Enrichr library LINCS L1000 Chem Pert
Set type: genes differentially expressed after treatment with a drug or compound
Resource: https://clue.io/

Up-regulated or higher (139):
FNBP1, GAPDH, CROCC, NPEPL1, CFAP410, REEP4, SMNDC1, PLS1, CRTAP, ADRA1A, MELK, IDUA, BRD3OS, CCL25, LCK, ARSD, DVL1, DICER1, PKLR, AASS, NR0B2, ACTN2, PLEKHH3, ASRGL1, ABHD2,
EPN2, DECR2, IFNA2, FRS3, TGM2, NREP, PTK2B, CAPZA2, GDI2, HLTF, MNAT1, ZNF10, NAXD, CDHR1, FOXC2, ALG8, IAPP, CASP1, ATP11B, KRT5, BSPRY, RNH1, GID8, CCL19, HSPH1,
DPM2, C5, CHST5, DCUN1D4, ABCA5, CCDC144A, CFH, DMAC2, APOOL, CNTN1, RPA2, PHGDH, BBLN, SMYD3, ZKSCAN5, RECK, CD40, ATG4B, PRKAG2, CSF1, ACAA2, JUN, HSP90B1, LOC100507009, RBMX,
FRMPD1, CALCRL, ZNF586, COLGALT2, TMEM258, NR0B1, C1orf56, MYBL2, CACNA1D, HSD17B11, ABR, DSG2, CEP135, ZNF287, ACP1, POLG2, RAB5A, BATF, MAP3K7, GRIK5, TRMO, TPM1, ERLIN1, AMZ2, HDGFL3,
ATRX, CCR3, AURKA, ESR1, C6orf62, ABCD3, TBC1D1, BFSP2, HLF, DNAI2, CRY2, AAK1, PAGR1, LST1, RITA1, AMT, OSER1, AHNAK, IL16, IARS1, MCOLN1, MAPKAPK5-AS1, GM2A, TOPBP1, ZWINT,
WASHC3, ALDOB, DNTTIP2, IGHM, POLD4, PSG3, EPAS1, ITGB4, NPBWR2, EIF4B, ADCYAP1, DTL, PTMA, NUDT21

Down-regulated or lower (58):
- BNC1 (basonuclin zinc finger protein 1)
- CDH2 (cadherin 2)
- LBP (lipopolysaccharide binding protein)
- HCN2 (hyperpolarization activated cyclic nucleotide gated potassium and sodium channel 2)
- CARMIL1 (capping protein regulator and myosin 1 linker 1)
- BEND5 (BEN domain containing 5)
- CDK1 (cyclin dependent kinase 1)
- ZNHIT3 (zinc finger HIT-type containing 3)
- BCL2A1 (BCL2 related protein A1)
- EGFR (epidermal growth factor receptor)
- ZNF783 (zinc finger protein 783)
- BEX4 (brain expressed X-linked 4)
- AMDHD2 (amidohydrolase domain containing 2)
- GRB10 (growth factor receptor bound protein 10)
- CDC14B (cell division cycle 14B)
- DPYSL4 (dihydropyrimidinase like 4)
- PDE7B (phosphodiesterase 7B)
- APOOL (apolipoprotein O like)
- CALU (calumenin)
- ATP9A (ATPase phospholipid transporting 9A)
- HOXA6 (homeobox A6)
- ARHGEF7 (Rho guanine nucleotide exchange factor 7)
- ZNF862 (zinc finger protein 862)
- NTRK2 (neurotrophic receptor tyrosine kinase 2)
- FOXG1 (forkhead box G1)
- FDFT1 (farnesyl-diphosphate farnesyltransferase 1)
- ZNHIT2 (zinc finger HIT-type containing 2)
- ZSCAN12 (zinc finger and SCAN domain containing 12)
- RABEPK (Rab9 effector protein with kelch motifs)
- ZYX (zyxin)
- ERG28 (ergosterol biosynthesis 28 homolog)
- CDX1 (caudal type homeobox 1)
- GABBR2 (gamma-aminobutyric acid type B receptor subunit 2)
- IREB2 (iron responsive element binding protein 2)
- ZSCAN16 (zinc finger and SCAN domain containing 16)
- TLE6 (TLE family member 6, subcortical maternal complex member)
- APPBP2 (amyloid beta precursor protein binding protein 2)
- CCDC33 (coiled-coil domain containing 33)
- EBP (EBP cholestenol delta-isomerase)
- ARHGEF17 (Rho guanine nucleotide exchange factor 17)
- ZNF79 (zinc finger protein 79)
- ZNF787 (zinc finger protein 787)
- H2BC8 (H2B clustered histone 8)
- FGA (fibrinogen alpha chain)
- STMN1 (stathmin 1)
- LINC00588 (long independently transcribed non-coding RNA 588)
- ZNHIT6 (zinc finger HIT-type containing 6)
- CDC25B (cell division cycle 25B)
- HPCAL4 (hippocalcin like 4)
- DPP3 (dipeptidyl peptidase 3)
- ATP2C1 (ATPase secretory pathway Ca2+ transporting 1)
- ADAMTS7 (ADAM metallopeptidase with thrombospondin type 1 motif 7)
- RAC2 (Rac family small GTPase 2)
- FOXM1 (forkhead box M1)
- PTPRF (protein tyrosine phosphatase receptor type F)
- ASMT (acetylserotonin O-methyltransferase)
- ACSBG1 (acyl-CoA synthetase bubblegum family member 1)
- BCAR3 (BCAR3 adaptor protein, NSP family member)

Gene list: CPC015 A375 6H-geldanamycin-10.0
